# MLEC

Organism: Homo sapiens
Source: CM4AI KOLF21J CRISPRi Gene Perturbation Atlas, Harmonizome

Up-regulated genes (262):
CARMIL3, OR6B1, RAMP3, NMBR, PLA2G5, CADM2, KRT14, TAS2R5, CCN5, STIM2, CD69, MNX1, COMP, PRR4, PPFIBP1, GPR12, C2CD4A, RGL2, ARID2, NPPC, SAMD7, CCER2, CPB2, MYOZ2, TNFSF4,
PLXNB3, NPAT, VPS33A, LOC124903233, MR1, BLMH, OR52A5, CPN2, POMT1, FRMPD3, NMUR2, DIXDC1, CFHR3, KCNS3, STMN4, RECK, SLC22A8, PTTG2, DRP2, LENG1, SMTNL1, SCAF11, LONRF3, RPRML, CHL1,
CRYBB3, PLEKHA2, MIER1, DMRTB1, HES2, BMX, ARMH2, NOS2, SOX1, DMRT3, GOLGA8R, RAB15, ATP6V1C2, DNASE2B, ATP6V1C1, PACSIN2, C1QBP, DPH7, BPIFC, SPART, PSKH2, KLF12, SUPT20HL1, SACK1C, TBX10,
IZUMO3, ZNF791, DDX17, XPO5, AHSG, MMP8, OR9H1, KLB, L3MBTL4, SIAH3, CD300LF, CRYAA, PSPN, DNAJB13, ACKR3, TBC1D28, HSD3B2, AIPL1, RNF222, SCG2, TMPRSS11E, CD164, MRPS21, MCIDAS, LAMP3,
APOH, ZNF556, CYP2A6, SERF1B, CNIH3, SLC35G5, PTPN7, ZNF436, ADRB3, VCX2, A3GALT2, PLSCR5, IFI30, CSAG3, ALLC, RIMKLA, BTC, SIGLEC5, KLK6, CFB, P2RX1, DNAJC5G, SLC6A7, CHODL, RGCC,
ERFL, INSRR, CACUL1, SMYD5, TRO, H2AC1, CSPG4, FAM167A, SERPINB5, HLX, PBXIP1, KLK5, PTX3, SMIM5, RBP4, ZAR1, LIPC, TMEM230, NPPB, RIIAD1, SUN3, NRN1, CCR3, MPO, UBXN8,
C12orf60, FAM3C, WNT11, CENPQ, AGT, CELF3, TMEM276-ZFTRAF1, CATIP, CALHM5, GNRH1, LRRC72, DSPP, FZD5, ARL13B, SAA1, ZFYVE16, CLPB, AP3B1, FBXO39, TSPAN1, CFAP54, EMB, ANKRD34B, SELENOK, LRRC46,
OXGR1, C11orf91, ADGRE3, ENPP5, SCARA5, ADH1C, PABPC1L2A, CDC42BPA, ARHGAP40, BEAN1, HTR3D, TICRR, ZAP70, MS4A13, PARVG, VNN1, UBAC2, GTPBP3, ZNF710, NUCLEOLIN, SLC17A3, TCFL5, METTL17, RRAGA, CA1,
ATP13A5, C1QTNF8, DLG2, EDN1, SLC9A2, UGT1A6, TP53TG5, SERGEF, USP8, LRP4, PRKACB, C22orf23, BORCS6, AIFM2, C11orf16, MMP16, TSGA13, CRYGB, KRT3, SPSB2, PNLIPRP1, GABRD, IDI2, NYX, CIROZ,
CCL27, LRRC61, RIPOR2, DNAAF6, CPHXL2, CEACAM8, SYCP2, PABIR2, TPRX1, CDCP2, RPL36AL, PRM1, SNX32, UBA7, UNC13C, OR10A4, OR56B2, PRR18, CD5, CFAP184, CLDN34, C1QTNF2, TMOD1, PNOC, SCLT1,
ABCD2, NRGN, PTGDR, NAPA, FRK, RUMY2, VWA3B, SP7, DSG3, ACSS3, GOLGA6D, PTPN20
